Nematode Up-Regulates Potentiation Pups GSE118064 1
Mus musculus, Enrichr library RNAseq Automatic GEO Signatures Mouse

Study: GSE118064
Set type: genes differentially expressed between conditions of a GEO RNA-seq study

Up-regulated or higher (249):
1110002E22Rik, 4933427D14Rik, 9330132A10Rik, Abca5, Abca8b, Acap2, Actn2, Adamts20, Adarb1, Adarb2, Aebp2, AF529169, Ago3, Akap17b, Akap5, Aldh5a1, Arfgef1, Arfgef2, Arfgef3, Arhgap11a, Arhgap26, Arhgef33, Asah2, Asxl2, Atp2b1,
Atp2b2, Bbx, BC005561, Bdp1, Bltp1, Cacna1e, Camk2d, Camk4, Carmil1, Casr, Cd47, Cdkl5, Cdr1, Cecr2, Cenpe, Cep192, Cfap73, Chd7, Chic1, Chrm2, Chrna7, Cmtm4, Cnnm1, Cntrl, Col19a1,
Col25a1, Crybg3, Csmd2, Csmd3, Ctdsp2-ps, Dcp2, Ddhd2, Ddx19b, Dennd11, Dennd4a, Dennd4c, Deptor, Dgkh, Dmd, Dmxl1, Dmxl2, Dnah11, Dnah3, Dnah5, Dnajb14, Dock10, Dock4, Dst, Dync2h1, Dzank1,
E2f8, Efcab14, Eif2ak4, Elk4, Eml5, Eml6, Espl1, Etnk1, Frrs1l, Gabpb2, Gabrb1, Gabrq, Gad2, Glcci1, Glra1, Gm10295, Gm13002, Gm14740, Gm16485, Gm18609, Gpr158, Grid2ip, Grin2a, Grm1, Gsg1l,
Gucy1a2, Hhip, Hipk4, Hivep3, Hk2, Hmbox1, Hspa4l, Igf1, Il12rb2, Ildr2, Itpr1, Itpr2, Jakmip3, Jmjd1c, Kcna2, Kcnh1, Kcnh5, Kcnh7, Kcnma1, Kcnn3, Kcnq3, Kcnq5, Kctd16, Klhl21, Klhl33,
Klhl34, Kmt2c, L3mbtl1, Lama3, Larp4, Lgr5, Lingo4, Lmln, Lnpep, Lonrf3, Lrrc55, Ltbp1, Luzp1, Map3k1, Mcc, Mfap3l, Mib1, Mki67, Mob3b, Mtx3, Myo1d, Nbeal1, Ncam2, Nek1, Nfasc,
Nin, Nrxn1, Osbpl6, Padi2, Pcdh15, Pde3a, Pdzd2, Peg3, Peli2, Pgr15l, Pikfyve, Plcb1, Plcb4, Plcl1, Plekha5, Ppargc1a, Ppip5k1, Ppm1h, Prdm8, Prickle2, Prkcb, Prkg1, Prob1, Prr14l, Psd3,
Ptpn4, Ralgapa1, Ranbp10, Rasal2, Rasgrf2, Rfx3, Rims2, Rassf4, Rmnd5a, Rnf223, Rock2, Rora, Rorb, Ryr2, Ryr3, Sacs, Sbno1, Scn2a, Scn8a, Sesn3, Setd7, Shprh, Slc17a8, Slc1a2, Slc2a13,
Slc35d1, Slc4a4, Slc4a7, Slc5a7, Slc6a5, Slit2, Slit3, Slk, Smad9, Sorcs1, Sorl1, Spata31f1d, St8sia6, Stard9, Steap2, Strn, Stxbp4, Stxbp5, Stxbp5l, Susd2, Sv2c, Syde2, Synm, Syt2, Taok1,
Tdrd6, Tln2, Tmem245, Tnr, Trank1, Tril, Trim66, Tspoap1, Ttc39b, Uhmk1, Unc5c, Unc80, Usp31, Usp8, Vps13a, Wdfy4, Wdr90, Wwp1, Yipf6, Zc3h12b, Zdhhc21, Zfp612, Zkscan16, Zmat3

Down-regulated or lower (250):
Sac3d1, Gabarap, Arpc4, Smpd2, Gm10163, mt-Nd3, Arfrp1, Rplp1, Eif1b, Asl, Kbtbd4, Clec14a, Dennd2d, Tmem154, Acaa1a, Cox7a2l, 2810025M15Rik, Mcts2, Plau, Manbal, Snrnp40, A930002H24Rik, Gm9726, Fbxo6, Cuedc2,
Sumo3, Rpl18, Manf, Acmsd, Tigd3, Tspan8, Pih1d1, Mtch1, Trappc4, Gm8797, Ube2l6, Akr1a1, Tbrg1, Ctsh, Ptpa, Saal1, Rsph9, Ifitm3, Ubxn1, Gm15599, Ubtd1, Rpl14, Mif, Eif6, Sod1,
Ube2n-ps1, Chmp1a, Ercc8, Isg15, Gm15387, St7, Rpl8, Rplp2, Scand1, Rex1bd, Rpl28, Psenen, Tmem120a, Pdlim4, Rps4x, Dync2i2, Gm8213, Dtd1, Grcc10, Rhoc, Ift46, Ly6a, P3h4, Gm13841, Nsg1,
Ociad2, Dynlrb1, Tmsb10, Plekho1, Fcgrt, Tomm6, Krt1, Ddx49, Chst10, Jmjd6, Zfp524, Cdc26, Bckdk, Eif4a3, Eef1a1, Cct7, Prmt1, Golt1b, Anxa3, Gm10709, Tnfaip8l1, Edem2, Gpx7, Rpl23, Rpl18a,
Gm10288, Psmb3, Rpsa, Vps45, Nrtn, Gng8, Rps29, Rpl10, Krtcap2, Psmc5, Igfbp6, Rps28, Ap2s1, Eif2b5, Lgals1, Gm26897, Plrg1, Rbfa, Senp3, GM11518, Tbc1d7, Rpl28-ps1, Enho, Npy, Prrx2,
Ppp4c, Commd9, Gm15710, Med22, Emp3, Psma8, Ssr2, Ntf3, Polr2f, Ndn, Lmo4, Ctsk, Ftl1, Nme6, Maf1, Mmp13, Gfer, Tpm3-rs7, H2ac13, Rpl37rt, Jmjd7, Adh5, Srarp, Ubl5, Rpl23a,
Cops4, Drap1, Wfdc1, Tcp1, Ubald2, Suds3, Dhrs13, Park7, Zc3hc1, Rab8a, AC149090.1, Pgls, Gstt1, Hsd17b8, Xbp1, Ly6h, Cct3, Bpgm, Uba52rt, Nabp2, Ccdc152, Rpl38, Trappc1, Klrb1, Eef1g,
Rps12-ps4, Faap24, Igfbp2, Wdr12, Psmd7, Edn1, Fuca1, Tsen34, Eipr1, Eif5a, Slc35b1, Atp6v1h, Ppp1r11, Gemin6, Gm4925, Gm6451, Stx5a, Paip1, Gm10443, Ap1s1, Gm13243, Eva1c, Gm8210, Morn2, Nipsnap1,
Dbndd1, Usp18, Ywhae, Ube2s, Dad1, Dstn, Uba52, Cldn5, Elob, Spg21, Rpl7l1, Txn2, Fam220a, Rps6-ps4, Bex1, Ascc1, Mrm2, Pdpn, Rpl36a-ps2, Eif3g, Nol12, Pepd, Mrps27, Rpl37, Prkag2,
Dnpep, Gnb1l, Gtf2f2, Ifngr2, Psme1, Ncaph2, Gsto1, Ppdpf, Cavin3, Rrp7a, Ndufs6, Adprs, Ppp1ccb, Mrpl23, Wdr74, Tbcb, Rnf41, Fam47e, Rmp24, P4hb, Ubb-ps, Eif2b1, Crcp, Cops7b, Ppie
